Set: BRD-A79768653_sirolimus_HS578T_24_h_0.04_um
Species: Homo sapiens
Database: Harmonizome dataset LINCS L1000 CMAP Signatures of Differentially Expressed Genes for Small Molecules
Set type: small molecule perturbation
Association: gene-small molecule associations by differential expression of gene following small molecule perturbation
Measurement: gene expression by L1000 assay

Increased expression (71):
1060P11.3, ADIRF, AHNAK2, AMIGO2, ANGPTL2, APOD, ASPN, ASS1, BTG2, C14orf132, CCN2, CD14, CDC25B, CEACAM5, CEACAM6, CEBPD, COCH, COL11A1, COX7A1, CRIP1, CSTA, CTSH, DCN, DEPP1, EEF1A2,
EFEMP1, EMP1, ENC1, F13A1, FABP4, FGFR2, FN1, FOSB, GADD45B, H2AC6, IGL, ISG15, ITGBL1, KLF2, KLF7, KRAS, KRT14, LAMC2, LAMP2, LEPR, LMO3, MAGED1, MAN1A1, MARCKS, MFAP5,
MFGE8, MTSS1, NCF2, PBXIP1, PER1, PROM1, SERPINE1, SFRP4, SH3BGRL, SLC1A1, SLC7A7, STK38L, SYT1, TFF3, THBS1, THBS4, TREM1, TRIM22, TXNIP, VCAN, ZMYM2

Decreased expression (55):
LAPTM4B, SRSF6, CCNF, PAICS, PFAS, TMEM97, RFC3, RNASEH2A, STC1, TIMELESS, CDC6, SUV39H1, IFRD2, NET1, CDC25A, CCNE1, TUBG1, TYMS, LIG1, MYBL1, CDK1, CXCL13, MYBL2, PFKP, PNP,
GNA11, ASF1B, FOXM1, MELK, TRIP13, HK2, ZWINT, SHCBP1, TNC, BNIP3, AURKB, FABP7, DONSON, EIF5A, DDIT4, MCM3, ATAD2, RGS5, DDX10, DNMT1, DTL, ERAP2, TOMM34, COL1A2, MCM4,
PCNA, VEGFA, FEN1, MAP7, RRM1
